Organism: Rattus norvegicus
Source: Enrichr library DrugMatrix
Set type: genes differentially expressed in rat or human cells and tissues after a compound
Resource: https://ntp.niehs.nih.gov/drugmatrix/

Up-regulated or higher (304):
Acsl4, Acta2, Actl6a, Adamts1, Adss2, Agrn, Aif1, Akr1b15, Akt1, Ankrd13c, Anxa1, Anxa2, Anxa5, Ap2m1, Arf4, Arhgap11a, Arhgdib, Arpc1b, Atp2b1, B3galnt1, Btf3, Bzw2, C1qa, C1qb, C1qbp,
C1qc, C2, Cavin3, Ccdc80, Ccl2, Ccl6, Ccna2, Cd14, Cd276, Cd44, Cd63, Cd74, Cdc50a, Cdh1, Cdk1, Cdv3l1, Cebpd, Cfl1, Cldn3, Clec4a3, Clta, Cltc, Clu, Cnn3, Cnot8,
Col4a1, Col6a1, Col6a3, Cops9, Cotl1, Cr1l, Csrp1, Ctsd, Ctsl, Ctss, Cxcl1, Cxcl10, Cxcl11, Cxcl16, Dcn, Ddx39a, Diaph1, Dnajc9, Dusp11, Dynll1, Eef1b2, Eef1g, Eif2s1, Eif3g, Eif4a1,
Emc10, Enc1, Epcam, Etf1, Ewsr1, Ezr, Fam120a, Fbl, Fbln5, Fcgr3a, Fgf9, Fkbp1a, Flna, Gars1, Gda, Glod5, Gmfg, Gpnmb, Gpx2, Gspt1, Gstp1, Guk1, Havcr1, Hmgb1, Hmgb2,
Hmgn1, Hmgn3, Hnrnpk, Hprt1, Hspa5, Hspa8, Ifngr1, Il33, Immt, Ints14, Irf1, Irf7, Itm2c, Itpa, Itprid2, Jtb, Klf6, Pnp, Lcn2, Lcp1, Ldha, Ldhal1, Lgals1, Lgals3, Lgals3bp,
LOC100910973, LOC685548, Lsm5, Lsp1, Ltbp4, Lyz2, Macroh2a1, Mgp, Mki67, Mrfap1, Mrpl17, Mrpl28, Mrps7, Mxd4, Myadm, Myh9, Nap1l1, Nedd4, Nek6, Cbfb, Nipsnap3a, Nme2, Nop58, Npc2, Npm1,
Nsun2, Oas1k, Ola1, Ostf1, Pacc1, Pcolce, Pdia3, Plac8, Plec, Plet1, Plpp2, Pmvk, Pnrc2, Polr2f, Polr2g, Pon2, Ppa1, Prc1, Prdx1, Prkci, Prps1, Prr13, Psma4, Psma5, Psma6,
Psmb10, Psmb3, Psmb4, Psmb7, Psmb9, Psmd4, Psme1, Psme2, Pts, Pttg1ip, Purb, Rab11a, Rab5if, Rab6a, Rack1, Raly, Ran, Rarres2, Rbbp7, Rbis, Rbm17, Rbm3, Rbm39, RGD1561181, RGD1563521,
Ripk3, Rnaset2, Rnps1, Rpl10, Rpl10a, Rpl12, Rpl21, Rpl23, Rpl29, Rpl32, Rpl35a, Rpl39, Rpl6, Rps10, Rps11, Rps15, Rps17, Rps19, Rps20, Rps3a, Rps5, Rps6, Rps7-ps20, Rps8, Rpsa,
Rraga, Rrm1, Rsl1d1, RT1-Da, RT1-DMb, S100a10, S100a16, S100a4, S100a9, Samd9, Sdcbp, Sec11a, Selenof, Selenoh, Selenow, Septin2, Serbp1, Serping1, Sf3b2, Sfpq, Sh3bgrl3, Shisa5, Skap2, Slc34a2, Snrpb,
Snrpel1, Snw1, Sparc, Spcs3, Spp1, Spsb1, Ssr2, Stmn1, Stt3b, Sulf2, Tacc3, Tagln, Tagln2, Tardbp, Tcp1, Tes, Tgif1, Tln1, Tmed10, Tmed2, Tmed9, Tmem252, Tmem50a, Tmod3, Tnc,
Tnfrsf12a, Tpm2, Tpm4, Trim27, Tsc22d1, Tsen34, Tspan3, Tspan8, Tuba1b, Tubb4b, Tubb5, Txnip, Tyrobp, Uba2, Ube2l6, Uhrf2, Usp14, Usp18, Vdac3, Vim, Vmp1, Wdr1, Wfdc2, Ybx1, Ybx3,
Ywhah, Zc3h15-ps3, Zfp36l1, Zwint

Down-regulated or lower (296):
Abhd14a, Abhd14b, Abhd17c, Acaa1b, Acaa2, Acadm, Acadvl, Acat1, Acox1, Acsm2, Acss2, Acy1, Adh1c, Adi1, Agxt2, Ahcy, Aifm1, Ak3, Akr1a1, Akr7a3, Alad, Aldh6a1, Amacr, Anpep, Apcs,
Apoo, Aspa, Atp5f1a, Atp5f1c, Atp5f1d, Atp5mc1, Atp5mc2, Atp5mc3, Atp5pb, Atp5po, Atp6v0e2, Atp6v1a, Atp6v1c1, Banf1, Bckdhb, Bdh2, Bkgd, Bsg, C13h1orf115, C18h18orf32, Calb1, Calml4, Camk2n1, Cdo1, Cela1,
Ces1c, Chpt1, Ciapin1, Cisd1, Cisd3, Clp1, Clpx, Cltrn, Cmbl, Cmpk1, Cndp1, Coa5, Comt, Cox14, Cox7b, Cpeb4, Cpq, Crtap, Cryab, Crym, Cryz, Cstb, Ctdsp1, Cth, Cxcl12,
Cxxc5, Cyb5a, Cycs, Cyp2e1, Dao, Dcxr, Ddc, Defb1, Dgkg, Dhtkd1, Dio1, Dmgdh, Dpp7, Dram2, Dus1l, Dusp7, Echs1, Eci3, Egf, Ehhadh, Enpep, Ephx1, Ephx2, Esd, Espn,
Fahd1, Fahd2a, Fbp1, Fbxo9, Fmc1, Fmo1, Fmo3, Fn3k, Folr1, Fth1, Fuom, Furin, Fxyd2, G0s2, G6pc1, Galnt11, Gamt, Gatm, Gc, Gclc, Gclm, Gdi2, Glb1, Glul, Glyatl2,
Gnmt, Gpx3, Grhpr, Grpel1, Gsta2, Gsta3, Gstt3, Gucy1b2, H1f0, Haao, Hacl1, Hadh, Hadhb, Hao2, Hbs1l, Hibadh, Hmga2, Hnmt, Hoga1, Hpn, Hspe1, Iah1, Idh3g, Igfbp3, Igfbp5,
Igsf11, Inmt, Isoc2b, Ivns1abp, Kgd4, Khk, Kiaa1191, Klc4, Klk1b3, Krt7, Lactb2, Lamp1, Lamtor1, Ldhb, Ldhd, LOC103690178, LOC302085, LOC690109, Lrp2, Lrpap1, Lsm10, Macrod1, Maf, Maf1, Marchf6,
Mccc1, Mcee, Mcrip2, Mdh1, Mif, Mpc1, Mpst, Mrpl15, Mrpl16, Mrps25, Msrb1, Mtarc2, Nat8f3, Ncbp1, Ndufa3, Ndufa5, Ndufb10, Ndufb11, Ndufb5, Ndufb8, Ndufs7, Nherf1, Nipsnap1, Nit2, Nlgn2,
Nlrp6, Nnt, Nptxr, Nr1h4, Nrep, Nudt16l1, Odc1, Oplah, Osbpl9, Osgin1, Pah, Park7, Pbld1, Pcca, Pccb, Pck1, Pgam1, Pgrmc1, Pllp, Plpbp, Ppp1r1a, Prodh2, Prph, Prss8, Prxl2b,
Psat1, Psph, Ptcd3, PTHR1, Pxmp2, Pyroxd2, Rab29, Rbp1, Retsat, Rexo2, RGD1564906, RGD1565889, Rida, Rmnd5a, Rnf5, S100a1, Samm50, Sar1b, Sat2, Scnm1, Scoc, Sdhb, Sdhd, Selenbp1, Selenop,
Sert1, Slc17a5, Slc19a1, Slc22a1, Slc22a12, Slc22a18, Slc22a2, Slc25a10, Slc25a30, Slc27a2, Slc29a3, Slc2a5, Slc37a4, Slc3a1, Slc4a4, Slc6a18, Slc6a8, Slc7a12, Slc7a7, Slco1a1, Sod1, Sostdc1, Spp2, Srsf5, Stmp1,
Tcea3, Tff3, Thnsl2, Timm21, Timm23, Tm9sf2, Tmem126a, Tmem205, Tmem223, Tmem256, Tmlhe, Tns1, Tpcn1, Trappc6a, Tst, Uap1l1, Umod, Upb1, Uqcrc2, Vegfa, Vps29

Set: Bacitracin-380 mg/kg in Corn Oil-Rat-Kidney-3d
